# ARID4B

Organism: Homo sapiens
Source: CM4AI KOLF21J CRISPRi Gene Perturbation Atlas, Harmonizome

Up-regulated genes (263):
OR56A5, SDAD1, SLC45A2, RNF39, CEBPZ, TAL2, OCSTAMP, PTP4A1, LAMB4, DIO1, B4GALNT2, HKDC1, FGF9, FGFR2, CALHM5, HMX3, GPR78, LRRD1, UGT2B7, ZNF467, STMN2, MLF1, NTN5, TMEM52B, ERICH6B,
NGB, EPCIP, PCDHB13, RASSF1, GBA3, TMEM40, GATA2, TECTA, SPDYE21, PROX1, ST6GALNAC2, CPLX4, SLC35G5, ALOX15, TREX2, FOXA2, SPRY1, RAP2C, FKBP1C, FGR, FAT3, FAM131A, ZNF705D, TRPV6, LOXL4,
TRIM25, TEKT1, EIF2S3B, VAV1, ADORA2A, SLCO1C1, CABP7, MYF6, FRG2C, APLN, CD81, SMIM32, CDKN2B, PODN, IL5, TNFRSF14, VIT, AMIGO1, ACTR3C, BHMT2, BHLHE40, TMPRSS7, TNFRSF6B, LONRF2, PTPRM,
LCNL1, FUT8, ULK1, EID2, TMEM238L, OR5P3, PEMT, ZNF475, SGK2, PITX2, UBE2E2, CADPS2, TXNDC16, DNAJC5G, CASTOR2, DPF3, LTK, ABCC9, FAH, CHRNA6, LAMTOR4, ABCA10, GJA5, ARHGEF7, MORC1,
NPAP1, PITPNB, HSPA8, WDR87, HEXB, C6orf163, RGPD4, GCSAM, FUT2, HACD1, B4GALNT1, ARHGAP29, MOBP, PAK1IP1, ZNF503, PTGER1, FGF10, SERPINB3, FOXA1, ABLIM3, ISL1, NOTUM, TEX52, CCDC28B, C8orf89,
OR1L6, LRRC61, OR2A5, TUBA3D, ITPR2, SCML4, LVRN, CGB7, TMEM74, SOST, GREM1, TRIM8, GRM6, SLC22A11, ARHGAP40, ICA1L, GJB5, PFKFB2, C1orf141, HOATZ, SLC12A3, TTBK1, CCN5, HCRT, MYBPC1,
TOP1MT, MOB1B, NBAS, SERPINB8, KIF3A, JMJD1C, LHX1, OOSP3, DSTN, FAM13C, APOC4, SLC22A10, LRATD1, VPS37B, NR4A3, LRRC36, GPBAR1, AFF1, TAS2R46, TMEM225B, UMODL1, NUTM2B, ZNF843, SF3A3, RAB40B,
SLITRK2, CSTL1, MYOM2, HLA-DRB5, LYZ, MS4A13, THAP5, UQCC5, TNFSF15, ADGRF5, TAB1, ZAP70, NHLRC1, AGPS, ARHGEF37, LRRC72, GRAPL, LRRC10B, KCTD14, CLDN5, CAPRIN2, GC, FXYD3, TMEM150B, PCDHA1,
CDK2AP1, PRB2, TP53AIP1, PRG2, DSPP, PSKH2, LY6G6F, TUBB8, CIDEC, TXNDC8, FER1L5, CNOT9, SLC7A4, TBXAS1, ADAMTSL5, METAP1, IL6, CD68, DAP3, CRISP1, OPRL1, TDRD6, ROPN1, NAT2, PSMC1,
KRTAP5-11, SNRPF, RGCC, ERICH4, NDUFB3, TCAF2, PRSS33, LDAF1, TMEM38A, MROH5, PNLIPRP1, JAGN1, CDH5, PRR18, TNFAIP2, RNF150, SLC15A5, DSN1, SLC16A6, FEV, ADAP1, TNPO1, MPV17, TMEM176A, TNFRSF13B,
TAS2R60, HBZ, BDKRB1, OR10A2, AP2A2, ATP6V0D2, RPL3L, LCN15, EEF1G, FGL2, ATG9B, TBC1D2B, ABRA
